# GSE243491 3 V 0 OXALIPLATIN MOUSE

Organism: Mus musculus
Source: Enrichr library RummaGEO DrugPerturbations 2025
Set type: genes differentially expressed after treatment with a drug or compound
Resource: https://rummageo.com/

Up-regulated or higher (223):
Tlnrd1, Tcf3, Rorc, Gga2, Spaca1, Neu3, Rnf144b, Smg5, Pdf, ZNF213, Gypc, Abtb2, Tnfaip2, Caln1, Gtf3c1, Pgp, Ckb, Ablim3, H1f2, Gtf2ird1, Nutf2, Cnst, Sec14l1, Ttc39a, Kcnip1,
Pxdc1, Bop1, Aldh3b1, Ube2o, ZNF251, Cyp39a1, Slc45a3, Dnmt3b, Yars2, Slc25a33, Arl10, Ncbp1, Blnk, Rrp12, Mgat2, Kctd17, Scrib, Mrpl4, Armc5, Ski, Mical2, Hacl1, Trabd, Tspan7, Mapkapk3,
Gtpbp6, Slc6a8, Ppp1r8, Capn15, Aldoc, Srms, Cela2a, Ctu2, Lsg1, Slc12a4, Kdm2b, Nup62cl, Mme, Lgmn, Uck1, Lepr, Nprl3, Comp, Klhdc8a, Slc30a10, P3h1, Ptpn9, Rasl10b, Ppfia1, Secisbp2,
Prpf31, E2f4, Wnt5b, Nfkbie, Tsr1, Kctd2, Ldhb, Nup93, Ltb4r2, Pus7, Dhx29, Actl6a, Pgs1, Pkdcc, Slc39a5, Fndc3b, En2, Slc52a2, Dus3l, Cerkl, Ajuba, Runx1, Nrf1, Niban2, Nelfa,
Akr1b1, Amigo1, Tspan4, Rrp1b, Fzr1, Rhbdf2, ZNF248, Ccar2, Epop, Atf6b, Skil, Fbxo42, Fcsk, Asap2, Clcn6, Cdk20, Ppp1r1b, Rogdi, Snx1, Ranbp3, Strip1, Pdcd11, Slc41a1, Lrfn3, Adprh,
Slc7a5, Lgalsl, Eml4, Kdm8, Gfod2, Nfxl1, Cndp2, Rhbg, Cyfip2, Dmbt1, Dtx4, Ampd2, Prss50, Hsd11b1, Chst14, Plin5, Pcp4l1, Zfp341, Mcm7, Trmt61a, Srgap3, Ltv1, Nedd4l, Cd14, Farsa,
Fam117a, Grk2, Dpp9, Vps37b, Stk40, Nt5c2, Slc17a1, Map3k6, Megf8, Avpr1a, Syne4, Sh2b2, Dctn1, Taf4b, Ercc2, Dgki, Slc17a4, Abhd8, Kcnt2, Cacng7, Frmd8, Med24, Rmnd5b, Urad, Ttpal,
Agpat2, Gon4l, Meis1, Leo1, Tmie, Tmprss4, Cry1, Rexo4, Supt5, Mcrs1, Rab40c, Plekhm2, Dhx30, Adat3, Arhgap1, Rnf166, Clpx, Pnpla5, Lingo4, Flywch1, Pinx1, Nrp2, 6430548M08Rik, Ly75, Vac14,
Prmt6, Smpdl3b, Ctsf, Emc8, Tnk2, Pdp1, Myo1g, Llgl1, Vpreb3, Ncdn, Pdgfc, Zfp598, Dexi, Bmal1, Rtn4rl1, Itga5, Ppp1r12c, Ahctf1, Pdxp, Fpgs, Cpsf1, Entrep3, Utp20

Down-regulated or lower (135):
Mn1, Slc22a4, Phospho1, Dnajc10, Dctn4, Haus8, Kcnk5, Cwf19l2, Brcc3, Cebpe, Flcn, Cep15, Dram2, Ube2d3, Gm14569, Cd47, Rnf152, Ttc39b, Nr6a1, Dhdh, Prkd3, Kcnk10, Fam25a, Nt5c3, Sh3bgrl,
Gas2, Mettl27, Cog5, Gen1, Zbtb20, Rexo5, Nabp1, SLC35E2B, Or6s1, Nfib, Ddah1, Clstn3, Alg6, Zcwpw1, Aptx, Tnfaip8l3, Asic5, Lrit2, Meiob, Pcmtd2, Acp2, Hpgd, Tc2n, Gpr12, Tmem220,
Tiam2, Actr6, Dcc, Dcaf17, Nfe2l2, Cep70, Poglut3, Ca5b, Pyroxd2, Scn2b, Gnpda1, Ifih1, Olig1, Fign, Scn1a, Iqank1, Ccdc28a, Grpel2, Mcm10, Trat1, Gjb6, Zmat1, Osbpl5, Cry2, Spata1,
Il18, Hykk, Ube2b, Zfp655, Cyp46a1, Dmd, Chic1, Fyb2, Primpol, Snapin, Syt11, Bcl2l14, Bri3, Ociad2, A1cf, Psmb9, Hibch, Strip2, Nmnat3, Grid2ip, Gas7, Abhd18, Gpc1, Ankrd12, Tspo2,
Cdk6, Wipf3, Ccdc171, Dynlt3, Adgrf4, Pcsk4, Lrif1, Casp7, Mbnl1, Cst6, Rfc5, Bbs10, Pcdh15, Tmem144, Agxt2, Sucnr1, Uqcc6, Efna5, Aspa, Ly6e, Pcsk2, Kdm7a, Hapstr1, Slc25a34, Ell3,
Tcaim, Dlgap1, Ppm1k, Casp6, Mterf2, Tcf7l2, Unc13b, Arsa, Rab9, Tfb1m

Study: GSE243491
